CARD19
Homo sapiens, CM4AI KOLF21J CRISPRi Gene Perturbation Atlas, Harmonizome

Up-regulated genes (229):
ABRA, ACRBP, ACTL10, ADGRD1, ADHFE1, AGTR1, AKR7L, ALDH3A1, ANKRD30A, ANKRD55, ANKS4B, ANXA8, APEX1, APOBEC2, APOBEC4, ARL17A, ARL5C, ARX, ASB15, ASB17, ASIC4, ATP6V0B, AVPR1B, BHMT, BIRC3,
BMS1, BPIFB1, BSX, BTBD19, C10orf67, C1orf74, C5AR2, C8orf74, C8orf76, C9, C9orf50, CA1, CACNA1I, CALCA, CALHM2, CALHM6, CAMK1G, CASP4, CATSPERB, CCDC190, CCZ1B, CDC25B, CELA1, CELF6, CHLSN,
CLEC19A, CLEC7A, CMTM5, COLEC10, CPLANE2, CSDC2, CSNK2A2IP, CTSW, CYP2J2, DBH, DHRS1, DNHD1, DOCK1, DSCAM, DSN1, EIF6, EPC2, ERVW-1, EXOC4, FCRLB, FGGY, FIBIN, FPR1, GABRG2, GAL3ST2,
GCM1, GFAP, GLUD2, GNRH2, GPR137, GPR75, GPRC5A, GREP1, GRM3, GSG1, GSTM5, H1-6, H3-7, H4C16, HDAC4, HEY1, HMGCS2, HNF1A, HS3ST2, IDI2, IL19, IL23R, IMPG2, IQCB1, IRAG2,
IST1, JAKMIP1, JPT2, KCNE1, KCNG2, KIAA0930, KLHL33, KYNU, LCLAT1, LGALS7B, LHFPL2, LHX5, LOC107986837, LOX, LPO, LRRN4, LVRN, LYST, MAGED4, MARCHF10, MBIP, MED11, METTL25B, MILR1, MKRN2,
MNX1, MTNR1B, MYADML2, MYH15, NAA11, NANOS3, NARS2, NAT16, NBEAL1, NDP, NKAIN3, NKX6-2, NOD2, NOX3, NPFFR1, NPIPA7, NPIPB7, NT5C1B, NT5C3B, NT5DC4, NTRK1, NXPE1, NYAP2, ODAD2, OGDHL,
OPRL1, OR2B11, OR51B5, OR5B12, OXGR1, P2RX6, PABPC1L2A, PADI6, PCDHGA2, PCDHGA4, PGGT1B, PHRF1, PIRT, PIWIL3, PNMA5, POLR3K, POMC, POU4F1, PPP1R12A, PPP1R3C, PRDM5, PRH2, PRPF19, PRR15L, PRR18,
PRSS54, PSD4, PSMB5, PSME3IP1, PSTPIP1, PTH, RBM19, RETREG1, RHCG, RHOXF2, RMDN3, RPE, S100A2, SBK3, SDK1, SERPING1, SHC4, SLC10A6, SLC11A1, SLITRK1, SMIM31, SMIM36, SMIM39, SMIM41, SPATA9,
SPDYE6, SPMIP3, ST6GALNAC1, SULT4A1, SUMF1, SUN3, SWAP70, TARBP1, TMC3, TMEM100, TMEM272, TMEM276-ZFTRAF1, TMEM88, TMIGD3, TMPRSS7, TPRX1, TRPM2, TRPM5, TRPM8, TSKS, TTLL10, TUBA3D, TUBA3E, VAX2, VWA3A,
WWP1, ZNF503, ZNF579, ZPLD1
